Set: LAMP3
Species: Homo sapiens
Database: Harmonizome dataset LINCS L1000 CMAP CRISPR Knockout Consensus Signatures
Description: lysosomal-associated membrane protein 3. Dendritic cells (DCs) are the most potent antigen-presenting cells. Immature DCs efficiently capture antigens and differentiate into interdigitating dendritic cells (IDCs) in lymphoid tissues that induce primary T-cell responses (summary by de Saint-Vis et al., 1998 [PubMed 9768752]).[supplied by OMIM, Dec 2010] (NCBI Entrez Gene Database, 27074)
Link: https://ncbi.nlm.nih.gov/gene/27074
Set type: gene perturbation
Association: gene-gene associations by differential expression of gene A following perturbation of gene B
Measurement: gene expression by L1000 assay

Increased expression (250):
NUSAP1, TMEM38B, XPO7, PRDX2, RPA3, CDH3, ENO2, ACAT2, SERPINF1, SPRED2, POLE2, LY6D, DCXR, COPS7A, FGFR3, ANXA6, RBBP4, SMYD2, NREP, ARID4A, KRT13, CEP15, FXYD6, NELL2, FABP5,
PEX2, CDH1, ARL3, SLC47A1, SMC1A, DHFR, PLN, CETN2, MAL, WFDC2, HMGB2, GINS2, RBM3, C7, ADH5, LGALS13, THYN1, HMGB3, TMT1A, GATM, LDB2, PRPF4, DCK, SDHAF3, OPHN1,
NCAPD3, FAR2, GNAQ, LSM2, RNASEH2A, ADORA2B, AP1S2, HILPDA, CDCA3, DLGAP5, NUDT21, DHRS3, SELENOW, RAB20, ITM2C, OIP5, SPA17, JPT2, PLK1, MDFIC, CDC42, TRMT5, TAF9B, RPS5, ASH2L,
RLN1, TRIB2, OLFM1, PLGRKT, CCNA2, PLPBP, SKIC8, HADHA, RMND1, ABCG2, GNA13, DAZAP2, FABP7, PRKDC, ADRA2A, SERPINB3, SERPINB4, NHERF1, SPRR3, MOXD1, ESD, YEATS4, RMI1, ARL6IP1, ANKS1B,
PAFAH1B3, BPHL, JPT1, CLEC11A, SCD, TFDP1, CYB5A, DIRAS3, HMGB1, MAP2K6, PRIM1, NUCKS1, PLP1, BIRC5, EXOC5, IFT52, ERLIN2, COMMD10, NEIL3, LTA4H, EMP2, HAUS4, PECR, LTBP1, B3GNT1,
SLC35A5, TSPAN6, SPARC, CAND1, TAGLN2, SORD, CDC42EP4, LMNB1, LAMP5, DPYD, ALDOC, SIVA1, ADD3, AGA, TPI1, KRT1, CA9, ITGAE, CNIH3, SET, RBMX, SPC25, TUBB2A, NRN1, ANG,
CASP1, C9orf40, GINS1, TMEM176A, CCNF, OXA1L, CHEK2, S100A7, PHLDA1, TRAPPC2L, PTGES3, SPINK5, FBP1, SLC2A4RG, CXCL12, HS3ST1, CFI, PIMREG, MOCS2, CSTA, SNRPE, PCLAF, SELL, INSIG1, B4GALT6,
IDH2, BARD1, HPF1, SUMO3, LIG1, C1QBP, RCBTB2, GAS2, TMPO, FCGBP, GALNT6, TADA2A, TMEM255A, COXFA4L2, LY86, COL21A1, NOTCH3, DNTT, RFC3, BEX1, NEK2, A2M, TDP1, FAM234B, HSD11B1,
SMAGP, NUDT2, EAPP, PLEKHF2, SYK, H1-10, F8, AZIN1, MRPL39, HSBP1, NUP37, MAT2B, SCAMP1, GYPC, ARHGDIB, ATP5MC2, CHEK1, DMAC2L, TNFSF13B, RAD51, CD99, IMPDH2, NQO2, SALL1, KIF15,
FASN, RADX, RPRD1A, IFT46, CGRRF1, MKI67, NES, STEAP1, TPX2, CDKN1B, EIF4EBP1, RAB25, CNPY3, CAPZB, RRM2, ECI2, GEMIN2, NPM1, RLIG1, NSL1, YWHAE, HSDL2, TEAD4, CRYZ, DET1

Decreased expression (247):
MAP7, DNAJA3, HSPA1A, SGK1, TPD52L1, HMOX1, AMIGO2, RND3, SLC38A1, CHAC1, TENT5A, TM4SF1, SCGB1D2, GPNMB, FTH1, NEAT1, GRIA2, H2BC5, CRYAB, SLC26A2, GADD45A, AZGP1, TUFT1, ZNF91, PHACTR2,
PRAME, MTCL1, SCGB2A2, MICAL2, GNA11, TUBA4A, CRISP3, NRCAM, PLAAT3, NNMT, BASP1, NPC1, TIMM22, GNG11, TSC22D2, SCGB2A1, TIPARP, NUPR1, KANK1, CTSA, MGLL, PERP, MAGEA3, FNDC3B, OSBPL10,
MYO6, ECM1, STK26, IRS2, CDKN1A, H2BC12, GNAS, BMP2, KLF5, SIK1, FOLR1, DEPTOR, MVP, PMP22, RPS4Y1, PXDC1, SPOCK1, MFAP5, AKR1C3, PRSS21, MYC, CADM1, CEBPB, NXN, CFB,
IFI27, ATP9A, BRD4, CXCL10, MIR22HG, VTCN1, PCDH9, MAP1LC3B, ASNS, DOCK9, CDR2L, SLPI, MT1X, ELF4, HECA, EGR1, SLC7A5, CDH17, CD55, RRAGC, APOD, PRSS23, TNFRSF21, REXO2, CXCL11,
ANXA3, GARS1, LIMK2, CLU, DAB2, CXCL13, FHL2, SLC39A14, ASS1, KLK5, IL6, DNAJB2, TRIB1, CCNE1, SENP6, EXT1, USP47, PEG10, INPP4B, ADAMDEC1, MYOF, HTATIP2, PLK2, IGF2R, CEACAM6,
EIF5B, ADAMTS1, TAP1, FOXO1, CUX1, AKR1B1, EFNB2, EGFL6, MT1G, GLS, FADS3, GPX3, TPM1, AKAP8L, AGAP1, RHOBTB3, TLE4, H2BC9, HMGCS2, SLC3A2, TPP1, SQSTM1, KRT7, INPPL1, BAZ2B,
AMOTL2, IER5, ZBTB38, PLXNB2, TFPI2, ITGAV, JMJD1C, CLC, H2AC8, GBP1, H1-2, DNAJC12, VGLL4, TULP4, TGFBI, SERPINB2, CDIPT, PRKCZ, MITF, GOLGA8A, SAT1, SERPINE2, PLEKHM1, IL18, BIK,
MAN2A1, JUP, PPFIA1, TPSAB1, PDGFRA, SYNE1, SMAD7, HSPH1, GAB2, ESF1, CLCN7, ARHGAP29, PRG2, TAX1BP3, PDPK1, STK38, KIF5B, RBCK1, ODC1, SCARB2, SOD2, GSK3B, DNAJC2, GBP2, AKR1C2,
DUSP5, CXCL9, LRPAP1, ZKSCAN1, MAF, STX3, NT5E, KLK11, COL4A5, CREB3L2, JUNB, IDO1, STC2, KRT17, TXNRD1, H2AC6, GALNT3, H2BC21, SMURF2, TPD52, ACSL1, GRN, CAMTA2, DYNLL1, PARP12,
EIF1AY, SNAI2, MLLT11, SLCO3A1, MET, OSBPL2, RNF6, AKAP8, PIEZO1, PLEKHM2, IFI6, JMJD6, SFRP1, LRP4, RABEP2, ABCC1, ADRB2, SLC2A6, SLC24A3, CHI3L1, CTSD, CCN2
